# GSE159084 0 V 1 DEXAMETHASONE MOUSE

Organism: Mus musculus
Source: Enrichr library RummaGEO DrugPerturbations 2025
Set type: genes differentially expressed after treatment with a drug or compound
Resource: https://rummageo.com/

Up-regulated or higher (537):
Gpt2, Rab7, Aldh1l1, Ceacam18, Inppl1, Spata31f3, Astn2, Lrrtm3, Nrbp2, Gramd1b, Pakap, Slc25a33, Esam, Ppa1, Herpud1, Psmd9, Cdo1, Ggt5, Dnajc17, Ubr2, Tmem131, Inpp5b, Treh, Ankrd44, Garre1,
Ca14, Sntg1, Rbbp8, Pdgfra, Sdc4, Aldh16a1, Chst15, Map7d2, Oit3, Tshz1, Xylt2, Smox, Asic5, Kcnb1, Taok2, Usp2, Bckdha, Pxmp4, Oplah, Mmp7, Pfkfb1, Gpx3, Chrdl2, Ppfia1, Jade2,
Tcim, Eva1c, Tead1, Bhmt, Tpst2, Adamtsl4, Brpf1, Fmo5, Sbf1, Afap1l1, Ldha, Lurap1l, Grn, Ppip5k2, Exoc3l2, Atp1b1, Bbs2, H3-4, Gadd45g, Trim2, Nt5e, Pgm3, Grhl1, Uap1, Avpr1a,
Sec31a, Chd7, Atp11b, Cd9, Adcy1, Map4k4, Gpc4, Lrrc58, TP53BP2, Cdkn1a, Greb1, Atl2, Sf3b2, Igf1r, Ahcy, Hmgcs2, Chka, Plin4, Clpx, Coq8a, Mybbp1a, Cnnm4, Scara5, Aifm2, Supt6,
Slc39a14, Dot1l, Plin3, Spart, Cpox, Rbm10, Adamts3, Mcf2l, Spen, Aff1, Pfkfb2, Mylip, Acacb, Daam2, Slc6a9, Cyp17a1, Bcl2l1, Rhob, Agpat3, Rrm2, Uqcrc1, Fgf1, Slain2, Gfra1, Pcsk1,
Tango2, Slc38a2, Prkch, Crat, Jun, Ptprb, Apex2, Agap2, Tbc1d8, Npm3, Celsr1, pc, Pim3, Rarres1, Cpsf1, Serpine2, Sack1e, Thsd7a, St3gal5, Slc25a51, Tmem41a, Rapgef5, Nrg4, Aicda, Trp53inp2,
Lama5, Slc25a5, Myo7a, Cbs, Nos3, Slc25a48, Retreg1, Cep85, Ddit4, Fhod1, Pole4, Phf20l1, Mn1, Shank3, Prdx5, Cry1, Atp2a2, Tmc7, Tmem243, Stim1, SPATA31F1, Pnmt, Itgbl1, Adarb1, Saxo6,
Susd6, Dop1b, Clock, Ampd3, Fyb2, Rab39a, Ormdl3, Scaf1, Cnnm2, Atf5, Mgll, Tcf7l1, Ppp1r3b, Inpp4a, Tdo2, Il1r1, Lpin1, Hnrnpa0, Pla2g12a, Supt5, Axl, Chd1l, Adamtsl2, Plin5, Tbc1d25,
Apoa4, Fmo3, Kank3, Gosr2, Mylk, Map3k6, Mocs1, Xab2, Eif3k, Tmem213, Shisa9, Chpt1, Acadm, Dennd2b, Pcca, Eif4ebp3, Foxo1, Insig2, Cebpd, Jaml, Rasl10b, Nolc1, Mpzl2, Txlna, Tanc1,
Ciart, Notch1, Ube2g2, Cdk17, Saa4, Tns1, Bco1, Apoa1, Kif1c, Vwf, Hpd, Lrg1, Gapdh, Arhgef26, Cited4, Ccn2, Il6ra, Prob1, Cdip1, Tacc1, Slc4a4, Pnpla2, Lars2, Mctp1, Nfil3,
Ttll7, Ppp5c, Galnt2, Vwa3b, Myo1b, Dusp4, Mcfd2, Mprip, Cfap54, Cebpb, Kcnt1, Actn4, Mppe1, Por, Sptbn5, Osbpl11, Eci2, Cps1, Atosa, Med12l, Arrdc5, Zg16, Leap2, Zbtb16, Nyap1,
Fmo2, Lrp5, Lfng, Gpatch4, Adamts14, Kcnj16, Ahnak, Slc7a6, Atf6b, Hif3a, Gck, Crip2, Pnp, Ncaph2, Rlf, Hspa2, Jcad, Cpt2, Egfl7, Kansl1, Ndrg1, Notch4, Pcsk5, Tgfbr3, Megf9,
Nmral1, Pkn1, Fbxo31, Mfsd2a, Rnf217, Naalad2, MORC2, Cyp26b1, Plcl1, Baiap2, Iqsec2, Rad54l2, Thrsp, Omd, Adap2, Cemip2, Atp6v0a4, Creld2, Mrap, Slc43a3, Frat1, Dnaja3, Epb41, Gldc, Plcb4,
Shisa8, Rab27a, Ppp1r3c, Cd28, Kyat1, Pdha1, Itih3, Cldn14, Dmgdh, Acss3, Taf2, Esr2, Pde2a, Bmp1, Abl1, Oxct1, Myom3, Pear1, Cdcp1, Adamts1, Furin, Nid1, Dmd, Kcnn2, Cyp39a1,
Cntfr, Rps27a, Rusc2, Gadd45b, Pnkd, Gpat4, Acaa2, Abcc9, Ptprj, Htra3, Hnf4a, Itgb3, Zmiz1, Endog, Hopx, Cyp27a1, Epha2, Stab1, Sfxn1, Snx33, Flt1, Sec24d, Tlr7, Fam107a, Pex11a,
Lcn2, Sptbn1, Slc37a4, Aebp2, Slc45a3, Crybg3, Actb, Tanc2, Abcd4, Dpep1, Lysmd2, Glyctk, Vcam1, Dgki, Acadvl, Atxn1, Pptc7, Myo1e, Myo1c, Fam234b, Lrtm1, Glul, Tmem37, Ncoa4, Uhrf1, Porcn,
Cxcr4, Bhmt2, Itpr2, Fkbp5, Xdh, Tinagl1, Gpihbp1, Hip1, Arrdc2, Kcnmb2, Cyp8b1, Tnip3, Tff3, Rhbdf2, Vipr1, Col13a1, Bbs9, Rhbdd2, Sds, Kmt2b, Hp, Mpzl3, Ttll8, Ecm1, Tacc2,
Arhgef37, Katnb1, Glrx, Adamts10, Kcnc3, Lrrc59, Pmp22, Grin2d, Dusp1, Lyve1, Tg, Ttn, Net1, Cab39l, Aass, Dpy19l1, Pecr, Nek7, Timp4, Ptpn14, Prdm2, Maf, Chd9, Kctd15, Lbp,
Qsox2, Mamld1, Thbs2, Flna, Inhbb, Med13l, Pdk2, Angptl4, Mtmr4, Fpgs, Igfbp6, Got2, Slc8a1, Map7, Crybg1, Sec23a, Mocs3, Itpr1, Clec1b, Pik3c2g, Sdsl, Wfdc12, Gata6, Pid1, Dpp9,
Ahcyl1, Ccng2, Slco4c1, Snx6, Wnt11, Mlxip, Phf24, Ston1, Matk, Arl4a, Rrs1, Klhl29, Fgf22, Cluh, Arhgap24, Map3k5, Abca1, Nnmt, Thbd, P3h1, Wbp1l, Mtnr1b, Ica1l, Phf8, S100a10,
Rhobtb1, Nlrp12, Fibin, Acox2, Shld2, Nedd4l, Igfbp1, Ybx3, Adgrf5, Hspa1a, Arfgap3, Pik3c2a, Col4a1, Puf60, Trp53inp1, Tnks, Gdf15, Eppk1, Serinc3, Tat, Tram2, Rpl18, Coa6, Kdm5c, Fndc3b,
Bmal1, Hipk1, Gin1, Timp3, ZNF292, H6pd, Aldob, Ms4a8a, Sgk1, Fgf21, Errfi1

Down-regulated or lower (391):
Ppargc1b, Gclm, Sgms2, Dlc1, Kyat3, Fsbp, Deptor, C8a, Gpr146, Dpp4, Erbb4, Cdk2, Pnpla1, Klrg2, Osbpl8, Nr3c2, Ang, Efcab3, Osgin1, Dbp, Gramd1c, Cldn2, Acly, Tmem63b, Rnase4,
Slc10a5, Ptpru, Sema5b, Bcl6b, Acsl3, Ppcdc, Gpd1l, Kif26b, Erlin1, Stard4, Dennd5b, Dnaaf9, Otc, Ptprd, Tnfrsf19, Slc38a4, Nfib, Sorbs2, Adamts7, Hjurp, Nrn1, Ogt, Spc25, Col27a1, Ttc7,
Ppp4r4, Serpina10, Xiap, Fam13a, Syne3, Zfp467, Gys2, Mims1, Fzd4, SLCO1B3, Pnldc1, Map6d1, Mgam, Rgr, Eeig1, Depdc7, Tprkb, Psmc3ip, Onecut2, Dsg2, Hmgcr, Ttc39b, Tspan18, Abcd3, Hc,
Klf13, Lrrc28, Ap3m1, Ablim1, Ldlr, Adcy6, D130043K22Rik, Coq10b, Magi3, Acbd5, Hdac11, Meiob, Nhsl3, Svil, Slc22a23, Gna12, Irf6, Serpina7, Grk3, Lmo7, Hsf4, Dio1, Tut4, Gabpa, Rapgef4,
Daam1, Vwce, Iqcg, Arrdc3, Lama4, Abcc3, Slc16a12, Baat, Srrm2, Gch1, Igf2bp1, Rnf213, Aspg, Nrep, Ralgps2, Tom1l2, Ugp2, Erg28, Abcg8, Fam20c, Paqr7, Fzd8, Spata3, Rufy3, Styx,
Nhlrc2, Serpina6, Btnl9, Ccdc171, Dnajc22, Tk1, Rdh11, Zc3hav1, Btbd7, Per3, Fabp1, Dhrs1, Rorc, Lin7a, Rasl12, Chn2, Rnf43, Atrn, Cyb561a3, Acaca, HLA-DOB, Sort1, Id2, Ddb2, Arap1,
Cd74, Insig1, Tgm1, Lgr5, Afm, Cfap97d2, Nmrk1, Fermt2, Hsd3b7, Dock4, Npc1, Blnk, Rnf13, Agl, Plekha6, Dixdc1, Ddx17, Flvcr2, Erc2, Cbx5, Nqo2, Gas2, Clmn, Cadm1, Syne4,
Dclre1c, Dspp, Lingo4, Pgap1, Cldn1, Aox1, HLA-DQA1, Slc66a2, Ndst1, Gjb2, Acaa1a, Rabggta, Mmp15, Slc25a23, Arhgap29, Tcp1, Dusp11, Ermp1, Tert, Dock5, Nr1i3, Hmgcs1, Idi1, Shroom3, Mlxipl,
Slc35d2, Sltm, Etfbkmt, Prkd3, Phldb2, Rassf3, Slc17a3, Grm8, Syne2, Cyp51, Mmd, Hnrnpdl, Btbd19, Adh4, Paqr9, Npr2, Pcsk9, Adh7, Cd276, Ptpn3, Spata13, Rps6ka5, Ppm1k, Dhdh, Pitpnc1,
Rnf152, Klhdc7a, Ptprc, ZNF831, ZNF707, Atp11c, Thap2, Foxa1, Ghrl, Itih2, Slc12a7, Nudt7, Setd4, Vps13a, Ttc23, Pank1, ZNF395, Sel1l3, Lifr, Ca3, Nlrp6, Aacs, Sorbs1, Nsdhl, Slc38a3,
Samhd1, Rec8, Klf12, Fdft1, Serinc5, Dpys, L2hgdh, Marveld2, Vegfa, Lima1, Nrp1, Nceh1, Dsc2, Fbxo21, Fmn1, Zfpm1, Psma1, Gcnt2, Zbtb45, Hook2, Esr1, Sc5d, Acss2, Irf9, Cyp2u1,
Gsap, Sipa1l2, Kansl1l, Pdia5, Derl2, Ddo, Rhou, Dclk3, Cldn12, Sucnr1, Slc25a10, Ccr9, Slc17a2, Mid1ip1, Lrp4, Alcam, 2900026A02Rik, Fbf1, Aqp9, Cabyr, Pkdrej, Dna2, Plxnb1, Tapt1, Slc25a37,
Tef, Has2, Manba, Pde4b, Slc19a2, Sptbn2, Stat2, Gprin3, Nup54, Lactb2, Pla2g6, Col4a3, Tmem131l, Parp14, Mia3, Rnf125, Inmt, Kcnab2, Actn1, Oaf, Abcc2, Btbd8, Naaladl2, Rigi, Ngef,
Cxcl12, Nfe2l2, Kcp, Phka2, Fads3, Tmtc4, Mme, Cyb5b, Dock10, Lonrf1, Trpv3, Ocln, Hook3, Acox1, Msmo1, Gna14, Or6p1, Mcc, Iws1, KIAA0040, Slc6a6, Cdc14b, Lcp1, Nectin3, Vil1,
Lama3, Fads2, Pde8a, Marf1, Rgn, Msantd2, Mbl2, Trit1, Acsm5, Anks4b, Hsd17b6, Hsf2, Col15a1, Nup210, Pax5, Gcgr, Sema4g, Ak2, Fnip2, Pdilt, Abcg5, Alkbh2, Neb, Fgl1, Abhd18,
Tomm40l, Dock8, Crot, Efna3, Erbb3, A1cf, Olfml1, Slc41a2, Tap1, Prlr, Elovl2, Hemk1, Sqle, Ttll10, Ttc39c, Ern1

Study: GSE159084
